Organism: Homo sapiens
Source: Harmonizome dataset CMAP Signatures of Differentially Expressed Genes for Small Molecules
Set type: small molecule perturbation
Association: gene-small molecule associations by differential expression of gene following small molecule perturbation
Measurement: gene expression by microarray

Increased expression (98):
ACO2, ACSM1, ACTN3, ADAM22, ADAMTS5, AGFG1, ANXA10, AP2B1, APP, ARSA, ASCL1, BBC3, BCL2L10, BET1L, BMP10, CACNG5, CALML3, CCDC144A, CD200, CD58, CDC14A, CFAP70, CHAT, CLDN17, CNGB3,
CNMD, COL2A1, CPB2, DDX28, DIRAS3, DNPH1, EFEMP2, EGR1, ELOA2, F13A1, FAM174B, FBXW10B, FILIP1L, FKBP10, FNDC4, GUCY2D, H3C7, HAMP, HTR4, ICOSLG, IFFO1, IGFBP7, ITPR2, KIF25, KLK13,
KSR1, LGR5, LILRP2, LIMK1, LINC02249, LOC284244, LRRN2, MBD2, MEGF6, MUC3B, NCR2, NFATC4, NFKBIB, NLGN1, NOD2, NPFF, NPM3, NRN1, OBSCN, ODAD2, OR2C1, PAX3, PBX1, PBX2, PCDHB13,
PCDHB3, PIGR, PIK3R5, PLA2G5, PLEK, PLP1, PNMA8A, PPIL2, PTAFR, PYY, RAC3, RAVER2, RBM48, SIGLEC8, SLAMF7, SLC4A4, TAF15, TAT, TSC22D2, TSPAN9, TTC38, WTAP, ZMAT4

Decreased expression (98):
ABHD18, ADAT1, ADTRP, AGMAT, ALG12, ALPK1, ATP8B1, BDKRB1, CATSPERZ, CCDC85C, CERT1, CHRNA5, COBL, CRY2, CTAGE9, CWF19L1, CYP20A1, CYP2R1, DCAF13, DENND5B, DEPTOR, DNAJC22, EFNA3, EIF2S3, EXOC5,
FBXW7, FLCN, FNTB, FZD8, GATC, GINS4, GLB1L, GMEB1, GPR176, GTF2H3, GUSBP3, HROB, IFI6, IL6, IL7, IRAK4, IREB2, KLHL36, KRT4, LHPP, LIG4, LINC00260, LRRC37A3, MAGEF1, METTL16,
MPI, MTNAP1, NEK11, NFKBIL1, NPFFR1, NR3C2, NXPE3, OR7E47P, PARD6A, PARP3, PCOLCE, PLCG2, PLEKHG6, POLR2J2, PRRG4, PTK6, RARS1, RNF122, RPRM, SCAI, SLC20A2, SLC9A8, SMO, STAG3L4, SUZ12P1,
SYTL2, TFCP2L1, TIMM50, TMEM230, TRAF6, TRMT2B, TSPYL5, UGT8, VPS39, WDR76, WFDC2, XPNPEP3, XRCC2, ZNF197, ZNF264, ZNF426, ZNF510, ZNF652, ZNF667, ZNF721, ZNF749, ZNF91, ZW10

Set: sulfamethoxazole-3667
